Gene list: Pravastatin (sodium)_NCI-H460
Species: Homo sapiens
Database: Harmonizome dataset Tahoe Therapeutics Tahoe 100M Perturbation Atlas
Description: Pravastatin (sodium) perturbation in NCI-H460 cell line (Tahoe Therapeutics)
Set type: drug perturbation
Association: gene-drug perturbation associations by differential expression of gene following drug perturbation
Measurement: gene expression by RNA-seq

Increased expression (100):
CXCL8, NPM1, HNRNPA2B1, EFNA5, EIF3A, PCBP2, PTMA, GBE1, RPS12, NAP1L1, LIMCH1, EPB41L3, VIM, KMT2C, S100A6, CRIM1, ASPH, DNAJC5, MCL1, FAM13A, LUC7L3, AGAP1, HSP90AB1, FNDC3B, SET,
DDIT4, HNRNPU, OGA, PSD3, UBA6, KTN1, RASSF8, TRIO, TAF1D, KMT2E, ANP32B, RPL26, BZW1, AHNAK, ADAMTS6, NUCKS1, PRRC2C, SEMA3A, DNER, IGF2BP3, ATP13A3, RPS3, PCBP3, ESYT2, RBM25,
PDGFA, SPAG9, ZNF292, TOMM20, LAMC1, RPL3, HDGF, FMNL2, RPL4, HERC4, MGAT5, STC1, RNF145, COL4A6, CHD1L, CTSC, MAP4K4, RPL37A, COPA, RPS8, USP34, GIGYF2, TAF15, APLP2, PSME4,
LMNA, TNIP1, SREK1, AKAP12, SCD, NCKAP1, TOP1, TPM3, DCBLD2, POFUT4, CTBP2, RBPJ, THOC2, FLNB, RAI1, ASH1L, TFPI, P4HA1, RPS4Y1, GOLGA4, PTEN, MYOF, TOP2A, PRPF40A, AKT3

Decreased expression (100):
- GAPDH (glyceraldehyde-3-phosphate dehydrogenase)
- FN1 (fibronectin 1)
- CD55 (CD55 molecule (Cromer blood group))
- PDE4D (phosphodiesterase 4D)
- CDH11 (cadherin 11)
- CYP1B1 (cytochrome P450 family 1 subfamily B member 1)
- TXNRD1 (thioredoxin reductase 1)
- TMSB10 (thymosin beta 10)
- COL8A1 (collagen type VIII alpha 1 chain)
- TM4SF1 (transmembrane 4 L six family member 1)
- RPLP1 (ribosomal protein lateral stalk subunit P1)
- FTL (ferritin light chain)
- HSPA5 (heat shock protein family A (Hsp70) member 5)
- ABL2 (ABL proto-oncogene 2, non-receptor tyrosine kinase)
- FTH1 (ferritin heavy chain 1)
- RPS24 (ribosomal protein S24)
- TPT1 (tumor protein, translationally-controlled 1)
- LOC112694756 (uncharaterized LOC112694756)
- RPL35A (ribosomal protein L35a)
- GDA (guanine deaminase)
- RPS23 (ribosomal protein S23)
- SPOCK1 (SPARC (osteonectin), cwcv and kazal like domains proteoglycan 1)
- PM20D1 (peptidase M20 domain containing 1)
- SLC7A11 (solute carrier family 7 member 11)
- P3H2 (prolyl 3-hydroxylase 2)
- POLR2A (RNA polymerase II subunit A)
- VDAC1 (voltage dependent anion channel 1)
- EGR1 (early growth response 1)
- OSMR (oncostatin M receptor)
- EIF1 (eukaryotic translation initiation factor 1)
- RPL34 (ribosomal protein L34)
- RPLP0 (ribosomal protein lateral stalk subunit P0)
- TGFBI (transforming growth factor beta induced)
- NCOA7 (nuclear receptor coactivator 7)
- NT5C2 (5'-nucleotidase, cytosolic II)
- IFIT3 (interferon induced protein with tetratricopeptide repeats 3)
- PDIA3 (protein disulfide isomerase family A member 3)
- RPS19 (ribosomal protein S19)
- ACTG1 (actin gamma 1)
- SLC7A2 (solute carrier family 7 member 2)
- VCL (vinculin)
- HSP90B1 (heat shock protein 90 beta family member 1)
- RPL19 (ribosomal protein L19)
- NFE2L2 (NFE2 like bZIP transcription factor 2)
- RNF19A (ring finger protein 19A, RBR E3 ubiquitin protein ligase)
- PLEKHA5 (pleckstrin homology domain containing A5)
- MDM2 (MDM2 proto-oncogene)
- PDE10A (phosphodiesterase 10A)
- RPL32 (ribosomal protein L32)
- TUSC3 (tumor suppressor candidate 3)
- IMMP2L (inner mitochondrial membrane peptidase subunit 2)
- ARF1 (ARF GTPase 1)
- RPS15 (ribosomal protein S15)
- SORBS2 (sorbin and SH3 domain containing 2)
- SLC2A13 (solute carrier family 2 member 13)
- ZBTB38 (zinc finger and BTB domain containing 38)
- ZSWIM6 (zinc finger SWIM-type containing 6)
- IGFBP3 (insulin like growth factor binding protein 3)
- RHOB (ras homolog family member B)
- AGTPBP1 (ATP/GTP binding carboxypeptidase 1)
- RPS5 (ribosomal protein S5)
- CADM2 (cell adhesion molecule 2)
- EXT1 (exostosin glycosyltransferase 1)
- GNAS (GNAS complex locus)
- BSG (basigin (Ok blood group))
- CCL5 (C-C motif chemokine ligand 5)
- ELL2 (elongation factor for RNA polymerase II 2)
- PTPRM (protein tyrosine phosphatase receptor type M)
- RPL38 (ribosomal protein L38)
- PHLDB2 (pleckstrin homology like domain family B member 2)
- HMGB1 (high mobility group box 1)
- EPHA5 (EPH receptor A5)
- NTN4 (netrin 4)
- PDE1A (phosphodiesterase 1A)
- PKM (pyruvate kinase M1/2)
- MT2A (metallothionein 2A)
- CDK12 (cyclin dependent kinase 12)
- KIAA0825 (KIAA0825)
- AKR1C1 (aldo-keto reductase family 1 member C1)
- BASP1 (brain abundant membrane attached signal protein 1)
- FNDC3A (fibronectin type III domain containing 3A)
- RPS21 (ribosomal protein S21)
- PHLDA1 (pleckstrin homology like domain family A member 1)
- EXOC6B (exocyst complex component 6B)
- KYNU (kynureninase)
- SLC38A2 (solute carrier family 38 member 2)
- RPL8 (ribosomal protein L8)
- RAB7A (RAB7A, member RAS oncogene family)
- RPL7A (ribosomal protein L7a)
- COL5A2 (collagen type V alpha 2 chain)
- FBXL17 (F-box and leucine rich repeat protein 17)
- TFPI2 (tissue factor pathway inhibitor 2)
- LAMA1 (laminin subunit alpha 1)
- PRKN (parkin RBR E3 ubiquitin protein ligase)
- ANXA2 (annexin A2)
- NABP1 (nucleic acid binding protein 1)
- TNPO1 (transportin 1)
- LPGAT1 (lysophosphatidylglycerol acyltransferase 1)
- TUBB4B (tubulin beta 4B class IVb)
- MAP1B (microtubule associated protein 1B)
